Organism: Mus musculus
Source: Enrichr library RummaGEO DrugPerturbations 2025
Set type: genes differentially expressed after treatment with a drug or compound
Resource: https://rummageo.com/

Up-regulated or higher (762):
Mmp13, Trio, Gabarapl1, Map3k5, Cd48, Gnptab, Ermp1, Clptm1l, Stim2, Nog, Serpine2, Pnpla7, Tmem156, Tbx2, Sgpl1, Tmtc3, Atrn, Sh2b2, S100a9, Camk1d, Slc16a4, Ero1b, Lamc1, Tjp1, Casp3,
Frrs1, Laptm4b, Tnfaip1, Pik3cg, Nfil3, Lrrc28, Atp6v1b2, Epcip, Ablim1, Socs1, Tmem185a, Bcl2l11, Gpr65, Arl11, Col19a1, Add2, Cd63, Slc35d1, Inka2, Plk2, Nol4, Tes, Akr1b1, Gmfg, Gas7,
Man1c1, Emilin1, Coro7, Whrn, Lypd6b, Ckb, Pdlim5, Aqp9, Slc46a3, Ap3b1, Bmx, Apobr, Ptms, Pak1, Fxyd7, Ano10, Glipr1, Amotl1, Mtdh, Gli3, Zswim4, Marchf8, C1qtnf3, Pgap2, Fah,
Tmem44, Trp53inp1, Hpgds, Zfp217, Tpd52, Pdia4, Mfge8, Taf4b, Dmkn, Galnt6, Dedd2, Rgs19, Bpnt1, Pros1, Creb3, Ect2, Oosp1, Slc35b4, Tnfsf13b, Smim30, Asah2, Vamp8, Trh, Cntnap1, Ggact,
Tmem215, Lpcat2, Tnfrsf10b, Dstn, Itgb5, Cobll1, Osbpl3, Nek6, Spp1, Mospd2, Sptlc2, Prdx1, Atp6ap1, Tcn2, Rhbdf2, Vmp1, Skil, Id2, F2rl2, Myadm, G6pdx, Pld3, Tab2, Septin10, Tnfrsf1a,
St14, Stt3a, Slc15a3, S100a11, Capn2, Pbxip1, Csrp1, Pak2, Galnt3, Nrp1, Eif2d, Unc93b1, Slc19a2, S100a4, Slc66a3, Nfam1, Fnbp1l, Tmem132a, Bst2, Dpy19l3, Fetub, Myo6, Gnl3l, Pdcd6ip, Htr1b,
Prrg4, Sell, Icos, Prdm6, Pld1, Nipal3, Itm2c, Shisa5, Abcb1b, Tmem243, Alg14, Abhd6, Tmem135, Gnpda1, Vat1l, Gpr12, Acbd5, Itsn1, Pcyt1b, Dglucy, Lats2, Slc44a2, Lamtor3, Rexo2, Tbc1d2,
Gzmb, Add1, Mxd4, Slpi, Dock4, Sting1, Arl8b, Abi2, Il13ra1, Ap1s3, Usp40, Mindy3, Cyb5b, Hdac9, Adgrg1, Cnn2, Bin1, Lrch3, Plxnb2, Card6, Rnf149, Mbtps2, Cd82, Smim14, Rala,
Ckap4, Hip1, Myo1g, Cd53, Polr1e, Clec4d, Slco3a1, Ncoa4, Zhx1, Exoc4, Cers5, Hspa5, Il10ra, Entrep1, Tspan13, Hmgn1, Gnai1, Capza2, Tnks2, Arhgef6, Lyset, Epsti1, Tenm3, Pde4a, Srgn,
Tlr5, Prkaa1, Trpv2, Slc4a8, Mmp8, Ubtd1, Atraid, Idh1, Tfrc, Msn, Alox5ap, Lrrc19, Map4, Mamdc2, Riok2, Eeig1, Cpa3, Parp12, Cldn15, Spata13, Rasl11a, Tnfrsf21, Neto2, Rnase4, Clec5a,
Milr1, Pon2, Bspry, Ercc5, Trim16, Prss57, Itgb3, Il6ra, Pakap, Pik3ap1, Adgrg6, Cep170b, Ptk2, Itgb1, Me1, Mpp1, Plaur, Stard3nl, Ppm1h, Tnfsf4, Ankrd44, Cyld, Abcc3, Nceh1, Cma1,
Nkg7, Armcx2, Raph1, Ifngr2, Gng2, Arfgef3, Ccl2, Gpc1, Cnrip1, Tarm1, Traf4, Tmem150b, Hs6st2, Dab2, Tbc1d2b, St8sia4, Specc1, Cstf2t, Adam9, Pcdhgc3, Sec63, Nr2c1, Impdh1, Pcyox1l, Ctsa,
Mpo, Tlr6, Nt5e, Anxa5, Anxa3, Aen, S100a6, Luzp1, Selenop, Lin28a, Zfp608, F2rl1, Sesn3, F11r, Tlr7, Psrc1, Pde8a, Nucb1, Kif1c, Impa1, Zbtb7b, Etv6, Serpinb10, Gdi2, Cd52,
Tulp4, Ptp4a3, Hsd3b7, Lamtor5, Rassf8, Layn, Clec4e, G3bp2, Rigi, Scamp2, Mocos, Cd68, Zmat3, Mgmt, Kremen1, Cpne3, Mmp12, Plekhb2, Ids, H13, Tcp11l1, Stap1, Ephb2, Bcat1, Oaf,
Syne3, Thsd1, Ak1, Plxdc2, Retreg1, Arpc3, Phlda3, Ugdh, Qsox1, Peli2, Fbxo17, Atp1a1, Gm2a, Nlrp10, Gtse1, Mlec, Trim13, Zfp462, Id3, Zmpste24, Pdia3, Grk3, Sltm, Dixdc1, Gask1b,
Atp2c1, Ezh1, Rnf10, Zdhhc3, Mpzl1, Rassf9, Ctnnd1, Csf3r, Dram1, Bltp3b, Oxr1, Gnaq, Slc25a12, Tmem43, Sgk3, Prr13, Pde4d, Ctsl, Map3k3, Mgst1, Erg, Runx1, Ccdc92, Kifap3, Arhgef19,
Tcf19, Snx24, Procr, Atp6v0a1, Zfp365, Bcam, Abcc4, Rnf115, Tmx4, Sntb2, Scube3, Tmem154, Lrrn3, Adam17, Niban2, Naga, Golga7, Tmem268, Pcdha6, Nostrin, Slc37a3, Cldn1, Atp6v1g1, Ttc21b, Mllt6,
Arl6ip5, Lipa, Ift46, Glrx, Mroh1, Fkbp1a, Degs1, Soat1, Fn1, Hdc, Ccar1, Abcd2, Pten, Papss2, Csad, Maoa, Bmp2k, Has3, Pik3c2b, Tmem50b, Il6st, Zfp260, Socs2, Nckap1, Micu1,
Hyou1, Cd200r1, Atrnl1, Nlrx1, Icam1, Cisd1, Sh3bp5, Zfp516, Slc30a4, B2m, Tie1, Dse, Pank1, Flt1, Snx12, Cdc42bpb, Thsd7a, Hsp90b1, Rnf13, Rab11fip4, Snx4, Fam234a, Skic3, Anxa1, Svil,
Canx, Lxn, Rragc, Pld4, Stx3, Parp8, Ube2l6, Maged1, Cmtm8, Adora2b, Tmsb10, Akna, Egln3, Prps2, Selp, Eda2r, Atf6, Camsap2, Capg, Gfi1, Fes, Gcnt2, Pglyrp1, Kcnab1, Ywhaq,
Tor3a, Map2k4, Prune2, Klf5, Eeig2, Mdm2, Crem, Acvr1b, Pstpip1, Cask, Disp2, Rab31, Plp2, Lgals1, Iffo2, Eif3m, B4galnt3, Tmem40, Cd34, Prag1, H6pd, Pced1b, Jak2, Diaph2, Acta2,
Dcxr, Ehf, Perp, Fam174b, Smpdl3b, Pafah2, Poglut1, Gck, Parp3, Akr1a1, Glg1, Man2a2, Mcf2, Snx10, Adam10, B3gnt7, Plxnc1, Muc13, Homez, Ei24, Tpst1, Slc39a14, Ttc9c, Ndufb6, G6pc3,
Prkce, Nedd4, Hgf, Pglyrp2, Mgst2, Mtch2, Stab1, Rnf125, Ctnna1, Ggct, Sdf2l1, Armcx4, Rhog, Gdf11, Abr, Becn1, Adam15, Brinp1, Gfi1b, Glb1, Hp, S100a10, Pou6f1, Rab19, Hmgn5,
Tmem109, Nsf, Map3k20, Rsu1, Cd33, Pi16, Igf2bp3, Cxcr2, Zfyve1, Tigar, Dnajb11, St6gal1, Tlr8, Edem1, Spring1, Lbp, Plek, Vim, Ccr3, Elmo1, Galnt7, Samd14, Ptprc, Slc39a6, Irag1,
Sytl3, Blcap, Bcat2, Slc39a8, Csgalnact1, Itgb4, Ccng2, Pls3, Itm2a, Zfp521, Hk3, Sec31a, Rps6ka3, Ldlrad3, Cited2, Sulf2, Arl6ip1, Fut7, Lcp2, Esyt1, F9, Msra, Trem1, Cdkn1a, Tpm4,
Frmd4a, Ccdc66, Psap, Slc52a3, Fuca1, Itga3, Ube2h, Epha2, B4galt5, Olr1, Lgmn, Sec24d, Lif, Lcp1, Chn2, Klrg2, Tjp2, Arhgap5, Sfmbt2, Rnf150, Emilin2, Gns, Btla, Arid5a, Laptm5,
Abhd2, Nkx3-1, Plekhh3, Fam3c, Arid5b, Hpse, Ptprk, Uchl3, Hcls1, Tnfsf14, Atp8b4, Il2rg, Igsf8, Crlf3, Syt11, Snx2, Ivd, Emp1, Ramp2, Ccng1, Cdc42, Ass1, Ptpre, Txndc5, Asah1,
Wipf1, Ncoa7, Pdia6, Polg2, Atp1b3, Cttnbp2nl, Fzd1, Foxd1, Sppl2a, Cdk18, Cyp11a1, Pacc1, Sh3kbp1, Amigo2, Adam8, Abhd4, Pde4b, Cdc50a, Gla, Tbc1d4, Lmna, Snx20, Ank, Tbrg1, Trim26,
Igfbp4, Rgmb, Ppef1, Edem3, Fgl2, Tspan2, Arhgap27, HLA-DOA, Rbpms, Slc45a3, Selenom, Calr, Prkar1a, Orai1, Slc44a1, Rassf3, Amot, Rps6ka1, Slc39a11, Mkrn1, Cd274, Endod1, Vamp5, Myl12b, Irak1bp1,
Phtf2, Txndc16, Slc7a8, Ctsd, Scpep1, Il6, Gusb, Itpripl1, Dgki, Pdrg1, Vkorc1l1, Pigf, Thy1, Elovl4, Irak3, Fgd2, Cd2ap, Sh3bgrl2, Dio2, Slc3a2, Niban1, Anxa6, Nhsl1, Garem2, Fzd4,
Dnajc10, Msantd4, Cert1, Galnt1, Bzw2, Map4k4, Myct1, Chp1, Lpxn, Ctsg, Rcsd1, Lcn2

Down-regulated or lower (1757):
Hid1, Aqp3, Hagh, Tcerg1l, Rae1, Zfp422, Rnf144a, Mrtfa, Cep131, Dcaf15, Kif20a, Tubb4b, Nfix, Dab2ip, Prkcd, Lpcat1, Tns3, Pkmyt1, Rfc4, Cog1, P2rx1, Pbx2, Ndufs8, Kcnk10, Rgs11,
Jag1, Nadk, Rassf7, Ctu2, Rtcb, Cdyl, Sf3b1, Rnf8, Adgra2, Trappc6a, Grhpr, Elovl1, Rfc2, Cyba, Nemp1, Tpcn1, Znhit3, Xrcc3, Ggt5, Rnf141, Kcnab2, Lmnb2, Arrb1, Tcf3, Bcl7a,
Shq1, Mcm2, Papss1, Tmem8b, Ak2, Vps28, Eif2b2, H2az2, Dffb, Pank4, Dop1b, Xpo5, Nfic, Fbxo3, Dok2, Eif4h, Rnaseh2b, Cenpn, Mycbp, Gpx4, Rapgefl1, Myog, Kmt5a, Mre11a, Kansl3,
Nbn, Arhgap45, Chmp7, Mogs, E2f1, Anapc7, Ing2, Clic4, Tfdp2, Lpar3, Nup54, Guf1, Gas2l3, Cdc26, Zfp90, Cox6a2, Hexd, Arih2, Fbxl12, Rxrb, Haspin, Ogdh, Col25a1, Hook2, Ing1,
Keap1, Wdr24, Isyna1, Apln, Herpud1, Taf7, Eif3a, Dlgap4, Mast3, Rbx1, Thbs1, Dhrs3, LTO1, Smc2, Sap130, Fbxl19, Ccnl2, Smc1a, Rita1, Tcf25, Larp1b, Ccdc85c, Tmem86a, Slc2a8, Kdm5c,
Ddx20, Pxylp1, Crim1, Ezr, Pgk1, Gtpbp6, Nbeal2, Slc16a3, Taf5, Vdac2, Slc1a4, Dhx16, Cluh, Zbtb14, Asf1a, Xpot, Zmynd19, Adgre5, Nfyb, Bora, Polr1c, Tars1, Coq9, Polr2e, Trib3,
Mettl25b, Sel1l3, Dnmt1, Rangap1, Iqgap2, Zbtb17, Cul4a, Zbtb12, Cpsf1, Cdc45, Arfgap1, Mad2l2, Ccar2, Farsa, Pcyt1a, Rfx3, Timmdc1, Impdh2, Cdc37, Atp5f1a, Strn, Dmpk, Gale, Khk, Grwd1,
Scaf8, Etaa1, Tfap4, Hmbs, F2rl3, Parp2, Tsen15, Zbtb7a, Extl1, Zfp385b, Bnip3l, Arid3a, Smpd3, Gtf3c2, Tpm2, Ccna2, Evi5l, Metrn, Ccnb2, Cmc2, Ivns1abp, Mis18a, Chkb, Ift81, Acss1,
Hk1, Mydgf, Hlf, Mief1, Rhof, Dock7, Zdhhc23, Nhp2, Mllt1, Eif6, Tmed1, Stard7, Aplf, Rp9, Pag1, Setd1a, Msl1, Tle2, Nsmce1, Wdr90, Oscp1, Sf3b5, Timp3, Desi1, Rbm10,
Igfbp5, Opa3, Plcxd1, Stk16, Rspo3, Arhgap19, Mfng, Prim1, Mpv17l2, Cchcr1, Brpf1, Espl1, Rnps1, Brd10, Abl1, Cbx4, Slc20a2, Aldh1a3, Clcn2, Tbl3, Mtor, Exo1, Rnf31, Grtp1, Serpine1,
Tns1, Cope, Asb6, Ticam2, Col5a3, Glp1r, Socs7, Kif13a, Lrrc47, Dedd, Ndufaf3, Cep44, Padi3, Bltp3a, Wls, Timm17b, Prdm4, Heatr3, Atp2b4, Cyp26a1, Kif26b, Upk1b, Ski, Skic2, Tuba8, Celsr2,
Prkag1, Rpa3, Ticrr, Otud4, Pcdh9, Sergef, Muc2, Nlrp3, Phf12, Paxx, Muc3a, Dhfr, Blm, Haus7, Fam170b, Tbc1d17, Cnot9, Idh3b, Spata7, Kdm1a, Aldh1b1, Atp5f1b, Paxip1, Ptov1, Rspo1,
Fcho1, Matcap1, Trim28, Bicd2, Ino80d, Smim24, Ccnh, Cbarp, Gabpb2, Gzf1, Dbh, Ccdc85a, Ppp1r12c, Sh2d5, Sack1d, Isg20l2, Khdrbs3, Cyfip2, Usp36, Dolpp1, Atf5, Brca1, Adamtsl4, Cln6, Cotl1,
Erh, Fzd5, Ung, Thoc6, Chrnb2, Isl1, Eif2b1, Pradc1, Nup43, Msh6, Gtf2f1, Bmal1, Zfyve19, Rab37, Ppox, Zbtb40, Tet3, Mavs, Gins2, Katnb1, Ncoa3, Spred2, Lrrc41, Wdr82, Fam193a,
Ctdnep1, Mthfsd, Sgk1, Ccdc186, Nfrkb, Pygl, Mical3, L3mbtl2, Mindy2, Tk1, Prmt5, Donson, Cdh23, Chaf1b, Cdc23, Pcyt2, Sh3bp1, Gramd1a, Cdk8, HLA-DMA, Palb2, Cdca4, Cxxc1, Tbrg4, Xpc,
F13a1, Dbnl, Prkg2, Ubqln4, Nup85, Samd5, Tspan4, Prcc, Gmeb1, Tpmt, Thap11, Hjurp, Irgq, Tcerg1, Tap2, Tmem108, Creb5, Myo10, Kif24, Cdkn2d, Knop1, Flrt2, Syf2, Klhl30, Pck2,
Hat1, Mri1, Sympk, Zfp692, Birc5, Iqsec3, Tada2b, Mrpl49, Eci2, Ctdspl, Zfp574, Cerk, Zfp629, Ndst1, Ciart, Ppp1r8, Trub2, Skp2, Ppp1r15a, Ehd1, Aarsd1, Mlh3, Fam114a2, Tusc2, Csnk2a2,
Stard10, Prc1, Ttl, Ifngr1, Ncaph2, Cbx1, Gys1, Cdk5, Carmil3, Cul7, Cherp, Lhfpl2, Polr2c, Polr3h, Pcnt, Ube2v1, Chaf1a, Pim1, Mag, Vps16, Trip13, Kti12, Rock2, Sbf1, Psmc4,
Slc2a1, Rnf126, Hivep2, Nuf2, Gda, Nup50, Gpt2, Ttf2, Gypc, Plod1, Wdr43, Scn1b, Slc46a1, Cep170, Usp1, Usp48, Pafah1b3, Rrm1, Chst15, Bcl7c, Adrm1, Ctcf, Stoml2, Mgat5, Egln1,
Hax1, Lsm4, Dot1l, Jarid2, Mcm4, Dync2i2, Aco1, Man1b1, Wapl, Plk1, KIAA0930, Bcar3, Frmpd1, Osbpl2, Igf2r, Mrpl12, Prxl2a, Gp1ba, Ncor2, Pold2, Nans, Lat, Ncbp3, Bnip3, Nsmf,
Slc6a5, Casc3, Pcbd1, Grpel1, Phf1, Jam2, Dyrk2, Wdr18, Hnrnpul2, Map3k4, Tsfm, Tom1l2, Nelfb, Sub1, Nek2, Plpp5, Mta2, Chga, Pola2, Trmt2b, Elp2, Slc19a1, Orc1, Phykpl, Cad,
Chtf18, Nampt, Dus1l, N4bp3, Bhlhe40, Tnfrsf25, Gnb2, Homer2, Fancm, Ints11, Rhob, Abhd17b, Jdp2, Gid4, Atmin, Use1, Ninj1, Rbpms2, Nherf1, Exosc5, Jmjd6, Toe1, Kmt5c, Rbm39, Lin9,
Tle6, Pwwp3a, Vdac3, Rabl6, Rundc3b, Gmps, Sorcs2, Mastl, Asxl2, Ogfod3, Smoc1, Amer1, Tsr3, Far2, Nek1, Ptpn1, Ptcd3, Cdc25c, Spry1, Rad51ap1, Mbtd1, Nop9, Ak4, Naaa, Adamtsl3,
Terf2ip, Helb, Mapk8ip3, Kif21b, Tubb4a, Nxph4, Mctp1, Il2rb, Rad54l, Cenpa, Lyl1, Ubxn1, Hnrnpf, Mtfr2, Hinfp, Nr1h2, Tubgcp2, Ntpcr, Rint1, Exoc8, Acadvl, Gna11, Mfap4, Jmjd7, Uqcc2,
Mtbp, Kif11, Rrs1, Ddx4, Ptcd1, Rrp8, Mbd3, Aars1, Rmnd5b, Sin3a, Tmem273, Fdxr, Uqcrc2, Suds3, Dctn1, Smarcal1, Rbm15b, Parvg, Phb2, Alyref, Acaa2, Ubiad1, Tle5, Map2k7, Septin6,
Tmem176a, Gnl1, Rsad2, Anln, Copz2, Clcn6, Slc6a9, Spout1, E2f4, Brd3, Mrps7, Nrbp2, Ncapg2, Nwd1, Atxn2l, Hycc1, Pex19, Dvl1, Prim2, Rad21, Zbtb18, Rps6kb2, Knstrn, Mthfd2, Fzd7,
Klhl24, Baz1b, Prxl2c, Eif1ad, Umps, Nup155, Dgat1, Spata2, Yy1, Pgp, Haus5, Recql4, Mvb12b, Zbtb11, Bag6, Rrp9, Dpep2, Tedc2, Ahsa1, Mtg1, Elmo3, Tuba1b, Ints5, Mzf1, Qtrt1,
Hp1bp3, Gamt, Eefsec, Tgfbrap1, Zbtb48, Tpx2, Eif4a3, Airim, Kdm2b, Enoph1, Klhl6, Hnrnpul1, Scly, Mocs1, Ubl4a, Gstcd, Unc119, Scrib, Mylk, Gpt, Spsb3, Men1, Psmb8, Ttll12, Ankrd16,
Tatdn2, Cnot3, Cxcr4, Slc68a1, Naxe, Scara3, Taf6, Rasgrp2, Ptprcap, Rab3gap2, Areg, Nadk2, Gpd1l, Brd8, Zwilch, Entr1, Myo16, Timm13, Txnl1, Pimreg, Echs1, 2510039O18Rik, Usp39, Slc25a10, Xylb,
Faap100, Smpd1, Myg1, Atf4, Rgs9bp, Cactin, Gstt1, Ednra, Padi2, Pak4, Ttc7, Iqgap3, Abcf2, Prmt7, Otud5, Osgin1, Ubtf, Abhd18, Arid4a, Bhlha15, Klc2, Cops3, Dnaaf5, Cdc14a, Rad18,
Ppm1g, Rbbp4, Zbtb16, Dgcr8, Foxk2, Aurkb, Gatd1, Atp10a, Usf2, Maea, Gstz1, Uba2, Cdh3, Siah2, Ndnf, Kntc1, Nrgn, Cabin1, Bcl2l12, Syngr2, Epn1, Irf1, Psip1, Stk4, Phf23,
Aebp1, Syde2, Prdm15, Zfp598, Smc3, Suv39h1, Tmem9, Stk25, Ccdc25, Wdfy1, Pdcd2l, Slc27a4, Ilk, Spata24, Cryz, Dnajc9, Shcbp1, Eif2b3, Lmnb1, Nfkb2, Tfap2c, Slc37a4, Snrnp40, Cstf1, Tcof1,
Nsl1, Odc1, Dtymk, Zfp768, Ube2j2, Socs6, Brd3os, Mrpl39, Pdxp, Cep128, Tfip11, Tgm1, Adgrl2, Cfap298, Smoc2, Arid1b, Ska3, Arhgap11a, Klf3, Btbd6, Bid, Asns, Sh2b1, Pde6b, Unc5a,
Fam193b, Fance, Aqp8, Ccdc88b, Mrps26, Ctsb, Smarcb1, Pdcd4, Dnal4, Ppp1r15b, Stip1, Noc2l, Mnd1, Pacs1, Spock2, Galk1, Katnip, Cipc, Nktr, Nvl, Get4, Mcm10, Fkbp4, Bahd1, Itpa,
Wars1, Ngfr, Intu, Mfsd2b, Ctdsp2, Acin1, Il10rb, Crmp1, Prr5, Eif2s2, Gtf3c4, Fbxo7, Dbn1, Aldoa, Hpn, Tgif2, Hmgcs2, Gtf2e2, Mideas, Snapc2, Dynll2, Orc6, Rprd1b, Yaf2, Med9,
Dtna, Gmnn, Cog6, Mthfr, Cdc16, Ahcyl1, Srrm3, Cars1, Abhd8, Pole, Chsy1, Znrd2, Cdk16, Camkk1, Gcnt4, Ppm1e, Snx25, Hsd17b10, Timm50, Sik1, Itprip, Tfeb, Klhl22, Eif4enif1, Spc24,
Zfand5, Kcng2, Mtarc2, Tgm2, Tacc3, Nup188, Acp6, Sphk2, Gins3, Agps, Pih1d1, Grk6, Krabd3, Ppp2r5a, Hdgf, Srsf7, Iars1, Xxylt1, Nherf2, Nmnat3, Sdad1, Aplp1, Gsn, Srm, Cnksr3,
Mettl26, E2f3, Ech1, E2f8, Garem1, Acadm, Tle3, Epha3, Mcm8, Edc3, Pex26, Ehmt2, Lig1, Rbp1, Pus7, Bcl2, Spink4, Thbs2, Larp4b, Rad51b, Zfp687, Atad5, Macrod1, Lsm2, Stat5a,
Ncapd3, Bub1b, Sema3f, Rnf166, Rfc5, Cenpx, Ccdc34, Rcor2, Cbx8, Ckap2l, Zmynd10, Pja2, Bcl2l13, Zc3h18, Chst11, Kat7, Psat1, Actl7a, Rrp15, Fkbp8, Aagab, Tom1l1, Eya3, Glis2, Rars1,
Mnt, Myl10, Bend3, Stat6, Usf1, Ptgir, Trhr, Prelid2, Ccdc138, Mex3c, Btbd2, Reep5, Irf3, Kdm6b, Mthfd1l, Tcf20, Pip4k2a, Ttc3, Kcnn4, Gcn1, Ercc2, Chek1, Stat5b, Myorg, Atp23,
Trim8, Vit, Rbm15, Akt2, Anp32b, Ppp1r13l, Mif, Aggf1, Ssrp1, Polq, Tmem183a, Lonrf1, Golga2, Fbxo36, Ndufv3, Tpi1, Raver1, Rttn, Nudc, Fgd4, Vars1, Tln1, Cct5, Hsf4, Nab2,
Sema3a, Klhl11, Ring1, Hspa14, Fubp3, Msi2, Fam162a, Wrn, Cdk1, Unk, Rnf4, Wdr36, Mapk1, Ccdc82, Tipin, Exosc2, Il21r, Diras2, Cd300lf, Anxa4, Lemd2, Rpa2, Shmt2, Slc43a3, Ntn1,
Apbb1, Vegfa, Scaf11, Ptpn11, Bsg, Maz, Mknk2, Cuta, Dcp2, Cbr1, Dlat, ZNF251, Rpia, Pold3, Smyd2, Camsap3, Tgfbi, Gpank1, Nrm, Clk3, Ddx28, Ankle1, Zmym3, Psmd3, Inf2,
Mta1, Tomm40, Atad2, Cct7, Hnf4a, Poc1a, Cd300a, Nle1, Nsmce4a, Ttk, Pmvk, Rap1gap2, Wdr5, Coro1b, Tkt, Atp1a3, Abt1, Atp6v0d1, Riok1, Rspry1, Aldh18a1, Sec14l1, Pfkm, Il12rb2, Steap4,
Rps6ka2, Zfp579, Rab3a, Spidr, Pet100, Itk, Bcl10, Ctdsp1, Emc8, Trabd, Fasn, Coro1c, Phgdh, Prkaca, Tprn, Sarm1, Tmem107, Cdt1, Ruvbl1, Ifrd2, Stk40, Ghitm, Rpusd4, Nelfe, Bin3,
Gas6, Mrpl54, Smg7, Sirt6, Pfkp, Cdc7, Nsun2, Zwint, Ramp3, Alkbh5, Pask, Enpp4, Tnk2, Lrrc8d, Hsdl1, Amigo1, Ddx21, Bag1, Ldha, Cap2, Cep295, Lsm11, Sp2, Prelid1, Rrp12,
Ruvbl2, Psmb9, Pou2f1, Exosc8, Calml4, Chd5, Dmwd, Zc3h14, Serbp1, Ltbp1, Zfp219, Mettl9, Wipi1, Pkn2, Hlx, Asb1, Pacrg, Jade2, Rerg, Hcfc2, Mbd6, Drg1, Cdca5, Timm29, Treml2,
Cry2, Spty2d1, Clpx, Nup37, Kif14, Trim27, Hmmr, Poldip2, Pycr1, Fam171a1, Trmt2a, Epb41, Mon1b, Gspt1, Hmg20a, Slc25a51, Fn3krp, Rfc3, Slc25a1, Rab24, Slc20a1, R3hcc1, Nhlrc2, Pcif1, Incenp,
Drc7, Uck1, Ppargc1b, Actl6a, Scaf1, Stk32c, Npr2, Cux1, Usp37, Rtl5, Polr2m, Irf2bp2, Yars1, Npm3, Maml3, Pebp1, Alx3, Cenph, Eml2, Acd, Rab8a, Ccdc12, Nmnat2, Adcy9, Kif22,
Nup107, Tpd52l2, Apba3, Ryr2, Limd2, Pik3r2, Oxa1l, Csnk1g2, Togaram1, Prkab1, Six5, Gatad1, Paqr5, Rab28, Mea1, Lzts2, Tab1, Mcm7, Ptgr3, Gars1, Lpar1, Cnot12, Fam98c, Col6a3, Ap4m1,
Rbbp6, Prmt1, Antkmt, Clspn, Pole3, Rbm38, Sars1, Pkm, Cdca8, Irf2bp1, U2af1, Rai14, Ddx17, Cdc6, Lgals9, Arf5, Il1b, Snapc4, Ciz1, Ca2, Senp3, Kdm4b, Ntaq1, Uba3, Tmem156,
Eprs1, Dnmt3a, Eif3g, Ints15, Pdk1, Psmc3, Ifrd1, Il1a, Lratd1, Epha7, Als2, Nt5c3b, Spdl1, Proser2, Rrp7a, E2f6, Cdca3, Wdhd1, Banf1, Wipi2, Cuedc1, Supv3l1, Med1, Bcl7b, Cenpl,
Pcna, Hsf1, Mrpl17, Ist1, Lztfl1, Surf2, Zswim9, Elac2, Pik3r1, Rps19bp1, Trmt10a, Aldh1l2, Brpf3, Mcm3, Dtl, Mrgbp, Cyb5r1, Rnf40, Limk1, Ece1, Ankrd37, Zfp41, Mrpl15, Cinp, Mpp2,
Agfg2, Pex5, Itga8, Lrrc14, Slc15a4, Cth, Plekhg5, Fem1a, Ets2, Abcb6, Gtpbp3, Ddx49, Casp8ap2, Atp11a, Lrrc40, Srsf5, Ddx1, ZNF395, Nfx1, Rcc2, B4galt4, Ubr7, Tshz1, Josd1, Pabpc4,
Sgsm2, Cdv3, Ehbp1l1, Vipr1, Mad2l1, Ciao2b, Nup62, Slc7a3, Slc7a1, Stx2, Blvrb, Zfp414, Ftsj3, Tjap1, HBE1, Cyc1, Fanca, Rnaseh2a, Cstf2, Thrap3, Kdm3a, Hdac6, Smc5, Tedc1, Timeless, Cramp1,
Il20ra, Tmem79, Septin11, Crtc1, Eif2b4, Pbk, Cdk2, Htra2, Tcirg1, Ncbp2as2, Sppl3, Rnase12, Gba2, Pknox1, Fads1, Lmo2, Iqce, Neb, Haus8, Eif4ebp1, Per2, Ssx2ip, Sfswap, Nos1ap, Zfp319,
Cpsf4, Higd1a, Xab2, Naca, Lonp1, Kdm1b, Prickle1, Ilf3, Mrpl36, Amfr, Cercam, Rbm22, Lmln, Ube2m, Kdm3b, Wdr83, Dolk, Garin1a, Pold1, Ntn4, Zfp746, Sapcd2, Tubgcp3, Tysnd1, Dag1,
Ska2, Plppr3, Sla, Zbed4, Oser1, Slc30a9, Chd4, Mtss1, Sf1, Rnf157, Ppp1r37, Eif1b, Xkr5, Nphp4, Plcb1, Rcc1, Fgf3, Hps6, Rad9a, Tsc22d1, Pabpn1, Dennd1a, Pole2, Wac, Troap,
Ddx51, Ppp1r16a, Ttc7b, Ddx41, Rhoc, Kit, Cdr2l, Rccd1, Cdkn2b, Slx9, Slc25a37, Nedd9, Nars1, Col26a1, Ramp1, Ciapin1, Zfp827, Aldh16a1, Gmeb2, Cfap20dc, Klhl21, Aurka, Mybpc1, Rce1, Cdc20,
Gmpr, Ralbp1, Mepce, Rabggta, Ccnb1, Mcm6, Dnajc21, Ubap2l, Vps4a, Ndufv1, Ankrd33b, Sufu, Map2k5, Htatsf1, Lta4h, pc, Angptl6, Cdc25a, Plin2, Nup133, Nfatc4, Smarcd1, Rad23a, Nfatc2ip, Smad1,
Ppan, Smc4, Trit1, Mrpl18, Mib2, Hps4, Hpgd, Fzr1, Necap2, Meis2, Hes6, 4933427D14Rik, Cdc42ep3, Depp1, Sesn1, Mars1, Spsb4, Fpgs, Alkbh7, Tinf2, Smad3, Pde12, Tomm5, Txlna, Jade1,
Ltbp3, Telo2, Pnn, Paqr7, Xrcc6, Tcp1, Sun1, Gdap2, Rnf5, Brd7, Selenoo, Dtwd1, Emg1, Oat, Macroh2a2, Dgkz, Ccdc137, Nectin2, Wee1, Zpr1, Traip, Sh3gl1, Gins1, Uckl1, Nob1,
Stk39, Mlst8, Psmd7, Tnpo2, Pgrmc2, Sart3, Fsaf1, Prpf40b, Neurl4, Ncapd2, Tbc1d16, Daxx, Pgm1, Olfm3, Rbbp8, Bace1, Lrrc45, Brd1, Isy1, Pim3, Irs1, Pcnx1, Mrpl58, Slc35b2, Rph3a,
Usp46, Nsmce2, Fez2, Phrf1, Vegfb, Dus3l, Nasp, Atxn7l3, Zkscan17, Wbp11, Pyroxd2, Nol4l, Chpf, Nop56, Alg2, Grm4, Gadd45gip1, Fam32a, Eif3d, Usp19, Uchl5, Prpf19, Unc13d, Wiz, Decr1,
Cnot10, Pfkl, Isca1, Nop58, Ddit3, Bpifc, P2rx3, Enkd1, Mrpl14, Gucd1, Foxm1, Plk4, Uhrf1, Whamm, Relt, Ikbke, Mcf2l, Noc4l, Bloc1s5, Poldip3, Commd1, Mybl2, Morc3, Rapsn, Fuz,
Coq6, Ift140, Dhps, Rnf25, Phf10, Pomgnt2, Cfap410, Agap3, Hdlbp, Gins4, Psph, Rnf214, Il31ra, Topbp1, Syce2, Fip1l1, Smg9, Actr1b, Npepl1, Ndufs7, Phf13, Mcm5, Ptgds, Fen1, C1qtnf12,
Anks3, Lrr1, Tti2, Iah1, Srsf4, Fbxo31, Slc25a38, Nefh, Acp5, Wdr4, Adprh, Spag5, Cdk10, Khsrp, Clybl, Dars1, Nudt4, Nubp2, Ssna1, C2cd5, Rassf1, Anapc5, Rnf6, F10, Suv39h2,
Oip5, Ppp1ca, Arglu1, Rad50, Myh7b, Smad5, Cbx2, Ppfia1, Prkca, Oxnad1, Acap3, Ubr2, Ubash3a, SLX1A, Ppif, Cdkn2aip, Ppdpf, Hspa4, Rnpepl1, Timm44, Pacsin1, Fem1b, Miip, Zfhx3, Hrob,
Ewsr1, Ybx3, Mrps18b, Oard1, Eif2ak4, Tmem276, Chst8, Kif3a, Arhgef39, Irs2, Scyl1, Zfp804a, Plat, Ikzf1, Kif15, Stub1, Myo1e, Cep104, Unc119b, Lrp1, Arhgap33, Ciao1, Mdc1, St3gal1, Lsm3,
Tdp1, Usp11, Nxf1, Man2c1, Dxo, Lrrk1, Tubb6, Uevld, Cryzl1, Sin3b, Ddx27, Slc35d3, Ice1, Gnpat, Cables1, Bltp2, Phka2, Atxn2, Eif4ebp2, Tmc6, Fbxo42, Syngr1, Ccdc57, Mmp11, Nsfl1c,
Ranbp10, Irak1, Cgnl1, Sec22c, Gps1

Gene list: GSE110178 1 V 7 TRANYLCYPROMINE MOUSE
Study: GSE110178
